# Genes Down-Regulated In Expression In Yeast Strains With TTC Expanded Tracts Orientation Vs GAA Orientation GSE11425

Organism: Homo sapiens
Source: Enrichr library HDSigDB Human 2021
Set type: gene signatures collected for Huntington's disease research
Resource: https://www.hdinhd.org/

Genes (9):
ACOT8, DHODH, OPLAH, PLAA, SACM1L, SLC16A6, SRR, UBA1, UBA7

Study: GSE11425
